Perturbed factor: POU5F1 (DataSet_01_42)
Organism: Homo sapiens
Source: KnockTF
Method: differential expression after knockdown or knockout of a transcription factor or cofactor; direction is not given

Most changed genes, in the source's order (500):
BMP2, FGF17, ALPK2, EPSTI1, SOX17, EOMES, BGN, CER1, HAPLN1, SOX18, RHOBTB3, ANKRD1, IGFBP5, DKK1, DKK4, NPPB, IER3, ENC1, MMP7, EDN1, STC1, TM4SF1, MSX1, CYP1B1, PCDH10,
ID3, LHX1, LIPG, ANGPT2, HAND1, IGFBP7, CCDC81, P3H2, FREM1, CDKN2B, FLRT3, PAPPA, NR0B1, POU5F1, FAM89A, TNC, COLEC12, MIXL1, SMAD6, CLDN11, KCNK12, CALCR, SLCO2A1, TNFRSF11B, COL5A1,
OLFML2A, TIMP3, F3, PCDH7, ACKR3, ITGAV, SLIT2, FZD2, FAM43A, CCKBR, CCDC92, PRSS23, HEG1, CYP26A1, MYL4, SH3PXD2A, LRIG3, ITGA5, YPEL2, ISL1, FOXQ1, TACSTD2, MYL7, DAB2, FBN2,
FOXC1, COL1A1, PDLIM3, LOXL4, STMN2, LTB, SFRP1, EFNB2, TNFRSF19, CALB2, LRAT, CITED2, KLF6, VAMP5, AHNAK, GREM1, IGFBP3, TFPI, BMP4, MT1X, PRICKLE2, DLX5, EPHA4, CADM1, COL1A2,
IFIT2, IL11, FZD8, UBE2J1, RCAN2, PTGER4, EMP1, THY1, CPE, CDH11, LGI1, BMF, CAMKV, SERPINE2, SLC7A14, IER5L, KRT7, ANKRD6, GSC, GMPR, SFRP2, ID2, ENPEP, FLRT2, KRT19,
CYP24A1, ACTC1, ADAM19, THBS1, ROR2, MAMDC2, NKAIN4, IFIT1, PDGFRB, PDZD4, NKD1, APOBEC3G, MMP9, KRT80, AKR1C2, CFLAR, ITGA2, PALLD, LAYN, CXCR4, COL11A1, HSPB8, S100A4, GAD1, SFN,
MN1, PTPRZ1, S100A3, OTX2, PIM2, CCL2, PKP2, CDH6, RHOB, KRT8, MFAP5, SST, RNF19A, SAMD3, NFKBIA, SELENOP, PTPRM, MATN3, GNA14, S100A6, MYH2, VSNL1, SAT1, SEPHS1, SLC16A3,
TNNC1, TMOD1, TMTC1, NEDD9, CDK6, BCAR3, CRABP2, PRKD1, TENT5B, COL13A1, TSHZ3, SYT4, GRM4, CD248, GYPE, MALT1, DACT2, MERTK, EFHD1, CLC, BMPR2, SOX2, LOC401321, TNFRSF21, ERP27,
FGF8, TWIST1, EMX1, GRP, DKK3, SDK2, SOX9, TDRD7, OXTR, TMEM123, ACOX3, PDGFB, COBLL1, TSKU, UTF1, AFAP1L2, RBP1, EPHA2, PTPRD, QPCT, AASS, FOXA2, RBM20, BRINP1, NTF3,
TMEM106C, STX11, GPR37, PRODH, SLC16A10, RGS16, KRT17, KCNG1, ADORA1, IFIT3, DPPA2, NABP1, CNTNAP2, GADD45B, FLJ40504, TERF1, CYGB, COL4A1, VWF, MT1F, FOXC2, LZTS1, DACT3, PLXNA2, SERHL2,
IL6, DNAJC15, MAP1B, NOX4, RAI1, SEMA5A, ANXA1, VASN, RAB17, PHC1, GLIPR1, HBEGF, LAMB1, SHISA2, CDC42EP4, SLC7A7, DPPA4, RRAS, ZSCAN10, HLA-DPB2, FLNB, SLC40A1, HES4, RBM24, CMTM7,
DNMT3B, MAOA, UGCG, PAM, DUSP1, MGST2, NUAK1, TBC1D2, HLX, ATP2B4, NTN1, DENND2A, L1TD1, SLC2A14, SPON1, USP44, TFPI2, TIPARP, MT1A, AXL, NANOG, EXT1, MPP1, CBR3, IRX3,
MYH9, FILIP1L, COL9A2, CDH2, ST3GAL5, CA2, CDH13, CDKN2A, TGFB2, IGSF5, DIAPH2, PPP1R13L, LGALS3, ETV4, ZNF185, ICAM3, PRDM14, MSC, SERHL, CXCL12, PRKCH, RGL1, F2RL1, WDR86, PDGFC,
RELN, PCED1B, GPM6B, CTSB, MMP23B, CAV2, TEK, LOC439949, MFAP4, ELF4, CHST4, TXNIP, SYT6, SMARCD3, SLC46A3, SETBP1, GATM, CTHRC1, LRATD2, COL4A2, FLNC, EFNA1, SYT17, VAMP8, GCNT1,
LPAR1, FBLN2, ADGRA2, CHN1, AMOT, CASTOR3P, SMAD3, GDF15, SLC1A1, INPP4B, LIMS1, NTN4, TMEM178A, TAGLN2, RASL12, MYCN, DSP, GATA4, DLK1, MT1G, WNT2B, COL8A1, GLDC, PREX1, NUAK2,
SPOCK2, TIPE1, CACNB3, USP3, CAMTA1, TCEAL9, DPY19L1, SNX16, PROS1, JAZF1, TACC1, JARID2, SEMA4D, KCNK17, HES2, FRMD6, TGFBR3, FAM124B, COLGALT2, ESAM, CGN, CCN1, ETV5, EPHA1, PPME1,
DCBLD1, MYCT1, PPL, GOLT1A, MRPL34, PDE4D, RMND5B, CNMD, SH3BP4, HLA-DOA, SLC2A12, CRIP1, PITX2, KCNK1, FXYD6, ZSCAN2, TBC1D9, SULT1C4, GYPC, SEZ6, HMOX1, CNN1, PLSCR4, JAG1, ADAMTS1,
RFPL3, FKBP9P1, CXCL5, NRROS, KCND2, ADAMTS9, MVB12B, IQSEC2, VLDLR, TTC3, PCDH18, MEIS3, KCNN2, CAP2, NEFM, SLC1A3, AKTIP, PLAAT4, ADGRG1, EYA2, FRAT2, FUT8, OLFML3, PALM, CUEDC1,
ZNF467, ZNF518B, TRAM2, MACROH2A2, SCIN, RASL11B, ASS1, PLAC8, CRIM1, FOXD3, JADE1, STAMBPL1, IER5, LIM2, PPP3CC, SPRY2, EHD1, CEACAM1, PDLIM7, PLAC9, SPARC, SALL2, SNURF, NIBAN2, LOC168474,
IL1RAPL1, GNG11, BTG2, ALCAM, NPPA, ZHX2, PLAU, SORL1, PAK1, HCLS1, COL5A2, CHST9, CDX1, MLPH, CH25H, THBS2, ABTB3, SH3RF1, TMT1A, CCND3, HSPA2, FOXJ2, PTGS2, CLIC6, CHST8
